Organism: Homo sapiens
Source: Enrichr library HDSigDB Human 2021
Set type: gene signatures collected for Huntington's disease research
Resource: https://www.hdinhd.org/

Genes (21):
- ADGB (androglobin)
- ARMC3 (armadillo repeat containing 3)
- CFAP144 (cilia and flagella associated protein 144)
- CFAP144P1 (CFAP144 pseudogene 1)
- CFAP157 (cilia and flagella associated protein 157)
- CFAP45 (cilia and flagella associated protein 45)
- CFAP77 (cilia and flagella associated protein 77)
- CIBAR2 (CBY1 interacting BAR domain containing 2)
- DNAH12 (dynein axonemal heavy chain 12)
- DNAH9 (dynein axonemal heavy chain 9)
- DNAI3 (dynein axonemal intermediate chain 3)
- DRC12 (dynein regulatory complex subunit 12 homolog)
- FAM81B (family with sequence similarity 81 member B)
- FOXJ1 (forkhead box J1)
- HOATZ (HOATZ cilia and flagella associated protein)
- LRRC74B (leucine rich repeat containing 74B)
- RIBC2 (RIB43A domain with coiled-coils 2)
- SLC47A1 (solute carrier family 47 member 1)
- SLC47A2 (solute carrier family 47 member 2)
- SPAG17 (sperm associated antigen 17)
- STOML3 (stomatin like 3)

Gene set: Markers Of Head Of Caudate Nucleus In Striatum PMID22996553
Study: PMID:22996553
